# Markers Present In Sst Chodl GABAergic Neurons PMID26727548

Organism: Homo sapiens
Source: Enrichr library HDSigDB Human 2021
Set type: gene signatures collected for Huntington's disease research
Resource: https://www.hdinhd.org/

Genes (19):
- GABRG1 (gamma-aminobutyric acid type A receptor subunit gamma1)
- BACE2 (beta-secretase 2)
- MCUB (mitochondrial calcium uniporter dominant negative subunit beta)
- HTR7 (5-hydroxytryptamine receptor 7)
- INSL6 (insulin like 6)
- ADGRG6 (adhesion G protein-coupled receptor G6)
- GPR88 (G protein-coupled receptor 88)
- GPR151 (G protein-coupled receptor 151)
- SIT1 (signaling threshold regulating transmembrane adaptor 1)
- CDCA7 (cell division cycle associated 7)
- KRT18 (keratin 18)
- HCRTR1 (hypocretin receptor 1)
- NDST4 (N-deacetylase and N-sulfotransferase 4)
- DNASE1L3 (deoxyribonuclease 1L3)
- GSTM5 (glutathione S-transferase mu 5)
- GSTM1 (glutathione S-transferase mu 1)
- NOS1 (nitric oxide synthase 1)
- TACR1 (tachykinin receptor 1)
- MAN1A1 (mannosidase alpha class 1A member 1)

Study: PMID:26727548
